Organism: Homo sapiens
Source: Harmonizome dataset LINCS L1000 CMAP Signatures of Differentially Expressed Genes for Small Molecules
Set type: small molecule perturbation
Association: gene-small molecule associations by differential expression of gene following small molecule perturbation
Measurement: gene expression by L1000 assay

Increased expression (39):
- ABCC3 (ATP binding cassette subfamily C member 3)
- APOD (apolipoprotein D)
- AZGP1 (alpha-2-glycoprotein 1, zinc-binding)
- CCNG2 (cyclin G2)
- CD36 (CD36 molecule (CD36 blood group))
- CFD (complement factor D)
- CHI3L1 (chitinase 3 like 1)
- CPA3 (carboxypeptidase A3)
- DCLK1 (doublecortin like kinase 1)
- EFHD1 (EF-hand domain family member D1)
- ERBB3 (erb-b2 receptor tyrosine kinase 3)
- GRN (granulin precursor)
- GSTM3 (glutathione S-transferase mu 3)
- H2AC6 (H2A clustered histone 6)
- HBP1 (HMG-box transcription factor 1)
- HMOX1 (heme oxygenase 1)
- IGF1R (insulin like growth factor 1 receptor)
- IRS2 (insulin receptor substrate 2)
- JAG1 (jagged canonical Notch ligand 1)
- KDM3A (lysine demethylase 3A)
- KDM5D (lysine demethylase 5D)
- LMO3 (LIM domain only 3)
- LXN (latexin)
- MAPKAPK5 (MAPK activated protein kinase 5)
- MINDY1 (MINDY lysine 48 deubiquitinase 1)
- MYC (MYC proto-oncogene, bHLH transcription factor)
- NAMPT (nicotinamide phosphoribosyltransferase)
- NEBL (nebulette)
- PBX1 (PBX homeobox 1)
- PDCD4 (programmed cell death 4)
- S100A8 (S100 calcium binding protein A8)
- SELENOP (selenoprotein P)
- SFRP1 (secreted frizzled related protein 1)
- SLC16A4 (solute carrier family 16 member 4)
- TFAP2A (transcription factor AP-2 alpha)
- TIPARP (TCDD inducible poly(ADP-ribose) polymerase)
- TM4SF1 (transmembrane 4 L six family member 1)
- TPP1 (tripeptidyl peptidase 1)
- VTCN1 (V-set domain containing T cell activation inhibitor 1)

Decreased expression (10):
CALM1, CDC42, EIF2S3, FBXL12, HSP90AA1, JMJD6, LDHB, RUFY3, SLC4A4, TSPAN8

Set: BRD-K08589866_OSI-906_MCF7_6.0_h_10.0_um
